Isoprenaline-4.2 mg/kg in Saline-Rat-Heart-5d
Rattus norvegicus, Enrichr library DrugMatrix

Set type: genes differentially expressed in rat or human cells and tissues after a compound
Resource: https://ntp.niehs.nih.gov/drugmatrix/

Up-regulated or higher (304):
Tln1 Atp6ap2 Pnp Fbln2 Myadm Col5a1 Lsp1 Armcx2 Use1 Bsg C1qa Selenof Sdcbp Gda Ehd1 Pecr Rpl29 Ccn3 Gpx8 Lrp1 Znrf1 Lcp1 Cbfb Ptgis Pitpnb
Clec4a3 Rpl39 Plat Cd63 Gbe1 Myof Sdf4 Rbp1 Emc10 Fat1 Wsb2 Actn2 Ssr2 RT1-DMb Plec Serpinh1 Tmem176a Dynll1 Kmt5c Ccn2 C1qb Rexo2 Lamp2 Rcn3 Sparc
Tmem43 Cnpy3 Ak3 Snx3 Sh3bgrl3 Hmox1 Serf2 Cib1 C17h6orf62-ps1 Glmp Hmga2 Rhoa Pdlim5 Copb2 Anxa1 Gyg1 Selenow Dnpep Gdi2 Tagln Smpd1 Nlgn2 Phlda3 Lum Enpp1
Vim Zfp36l1 Cd14 Dlat Rnase4 Sfrp2 Gars1 Glul Anxa5 Col6a1 Cavin3 Rps11 Itgb1 Rpl10 Rpl10a Cnp Slc16a1 Rps17 Atp5f1d Glod5 Rps20 Dapk1 Ccn5 Plin3 Rps15
Loxl1 Eif4e2 Cotl1 Sparcl1 Aif1 Sec11a Bmp1 Haus7 Hspb6 Rps19 Guk1 Mif Tubb5 Lgals3 Cd53 Rgs2 Rai14 Pls3 Pmp22 Col14a1 Csrp1 P4hb Tgm2 Atp6v1c1 Vcan
Rps8 Ccl6 Selenop S100a4 Itm2c Slpi Hmgn1 Pi16 Nrep Cpd Rtn4 Rpl23 Fkbp1a Adora3 Spp1 Npc2 Ppp1r9b Myh9 Gusb Bri3 Plbd2 Crtap Tnc C2 Cdc42
Csrp3 Mgp Metrnl Col1a1 Npm1 RT1-Da Grn Serping1 Txn1 Sulf2 Fth1 Pabir1 Plod2 Ltbp2 Calm2 Mmp23 Arap1 Fibin Lgals3bp Maged2 Tpm2 RGD1561181 Prelid1 Wls Glb1
Pfdn1 Pgam1 Shisa5 Ldha Acta1 Tyrobp Nedd4 Dcn Gfpt2 Lgals1 Gpc1 Bzw1 Dusp7 Lamp1 Kdelr1 Itgbl1 Oaf Ccl2 Col6a3 LOC100125365 Tmem50a Htra1 Cdv3l1 Gabarap Adam15
Rps6 Ctsf Ndel1 Eln Loxl2 Clu Tagln2 Ciao2b Cfl1 Vamp5 Dpp7 Tceal9 Dstn Tes Bok Dcakd Copa Tmed2 Rnf10 Stat3 Rack1 Id3 Tmed9 Smim14 Niban2
Tppp3 Eef1b2 Ctss Tsc22d1 Arf4 Rhog Notch2 Sh3bgr Septin2 Pcolce Map1a Rpl12 Vmp1 Tuba1b Popdc2 Rhoc Hspb8 Eef1g Nr0b2 Sorbs2 Rarres2 Aoc3 Unc93b1 Serp1 Capg
Fndc1 Cd74 Timp2 Fcgrt Dennd5a Tmed10 Adss2 Atp1b3 Kdelr2 Gpnmb Rrbp1 Tgfb3 Hspa8 Pxdn Col18a1 Atp1b1 Pdgfrl Fbn1 Snw1 Atp5mc3 Postn C1qc Mfge8 Rpsa Lyz2
Nupr1 Akr1a1 Chpf Lilrb4 Rab5if Thbs4 Mmp2 Bgn Fhl1 Ccdc80 Tmem100 Igfbp6 Prr13 Pdlim3 Vkorc1 Flna Mfap5 Dkk3 Galnt16 Apoe Tpm4 Cstb Gpx3 Gask1b Hspb7
Fstl1 Ldhal1 Tacr1 Ywhah

Down-regulated or lower (295):
Acadm, Ndufs7, Mrpl28, Luc7l2, Atp5f1a, Itga7, Cisd1, Top1, Nit2, Ndufb7, Taf4, Cav1, Bzw2, Cs, Pts, Tmem38a, Auh, Idh3g, Ndufb11, Fos, Lmod2, Acaa2, Pcca, Hao2, Eci3,
Chchd3, Egln1, Arid2, Slc35f5, Crat, Prodh1, Mrps23, Cox5a, Cidea, Rangrf, Mybpc3, Pdk4, Mfn2, Acot13, Atp5mc1, Ola1, Cd1d1, Bckdk, Gstp1, Smad5, Coq10a, Rapgef5, Cd36, Ptp4a3, Fbxw5,
Ifrd1, Immt, Slc38a2, Dcxr, Atp5pb, Bckdhb, Mdh1, Ldhb, Ckm, Habp4, Fech, Abra, Acss2, Vegfb, RGD1564906, Mims1, Sdhb, Dmrt2, Ibsp, Dhrs7c, Tfrc, Apoo, Urod, Pnpla2, Inpp5f,
Acat1, Pck1, Tcea3, Plpp7, Pdcd6ip, Ldb3, Csde1, Mrps16, Pde4dip, Bag3, Psmb3, Grpel1, Prp2, Aldh6a1, Uqcrc2, Sod2, Qki, Mtus1, Afg3l2, Coa5, Eif5, Cox7b, Kat2b, Fh, Sdhd,
Sypl1, Tpm1, Spop, Pyroxd2, Vdac3, Mccc1, Sptbn1, Cavin2, Pcbp1, Pklr, Uqcc2, Tnni3k, Hadh, Coq3, Phospho1, Hprt1, Ltbp4, Echdc2, Phb2, Dnajc15, Samm50, Decr1, Pdk2, Tmem14c, Trim35,
Aqp7, Tmem65, Psmc5, Dhrs11, Ndufb5, Psme1, Tgoln2, Fhl2, Hopx, Macrod1, Sod1, Slc12a7, Dock9, Lrpprc, Txnip, S100a1, Cisd3, Tns1, Atp5po, Mmp14, Fahd2a, Mrps35, St3gal5, Acy1, Perp,
Prdx2, Mcee, Ybx1, Nme2, Etfb, Mdh2, Lmcd1, Ccng1, Pdk1, Araf, Sorbs1, Igfbp5, Timm21, Obscn, Tnni3, Slc4a1ap, Gypc, Mrps15, Coq7, Kmt2b, Gfm1, Uqcrh, Prps1, Sesn1, Isca1,
Xirp1, Alas1, Mrpl4, Ndufb8, Mrps9, Psma6, Timm17a, Mlycd, Tob2, Pxmp2, Pln, Ndufb10, Clpx, Cox10, Rxrg, Ndufa10l1, Tsc22d4, Mmp15, St3gal6, Kgd4, Pccb, Ldhd, Mpc1, Fabp4, Ehd2,
Acadvl, Lias, Btbd1, Tmcc2, Depp1, Acox1, Mrpl11, Arl2bp, Cpt1b, Adprhl1, Atp5mf, Ndufaf3, Plpp3, C20h6orf136, Alas2, Sert1, Maf1, Ndufaf8, Rcan2, Ankrd10, Cmbl, Echs1, Doc2g, Pnrc1, Lamtor2,
Atf3, Tst, Fmc1, Cox6a2, Slc25a4, Psmb7, Slc25a3, Psmd2, Penk, Rbpms, Me3, Ca14, Arhgap21, Tle5, Timp4, Atp5mc2, Rtl8a, Ivd, Ndufs6, Ndufv2, Fam120a, Gpcpd1, LOC690109, Efnb3, Chpt1,
Mrpl17, Suclg1, Sub1, Slc25a20, Ccdc141, Fundc1, Ppp1r3c, Nek7, Hadhb, Timm10, Tbca, Tmem126a, Mrpl42, Fitm1, Ldaf1, Trim63, Bola1, Tmem256, Ndufs2, Ppp1r14c, Hrc, Hhatl, Ndufa5, Atp5f1c, Ndufa3,
Ddit4l, Pkp2, Sox18, Tmem82, Tpd52l1, Cox8b, Clybl, Hspe1, Btg2, Txlnb, Cryab, Kiaa1191, Vegfa, Tcp11l2, Nnt, Acads, Scn7a, Prph, Acadl, Mrps30
